altizide-4491
Homo sapiens, Harmonizome dataset CMAP Signatures of Differentially Expressed Genes for Small Molecules

Set type: small molecule perturbation
Association: gene-small molecule associations by differential expression of gene following small molecule perturbation
Measurement: gene expression by microarray

Increased expression (99):
- A4GALT (alpha 1,4-galactosyltransferase (P1PK blood group))
- ADAMTS7 (ADAM metallopeptidase with thrombospondin type 1 motif 7)
- ADM2 (adrenomedullin 2)
- AGTR1 (angiotensin II receptor type 1)
- ALDOB (aldolase, fructose-bisphosphate B)
- AMPD1 (adenosine monophosphate deaminase 1)
- ATF7IP2 (activating transcription factor 7 interacting protein 2)
- ATP10B (ATPase phospholipid transporting 10B (putative))
- BCL2 (BCL2 apoptosis regulator)
- BMP7 (bone morphogenetic protein 7)
- CD160 (CD160 molecule)
- CD22 (CD22 molecule)
- CD40 (CD40 molecule)
- CD84 (CD84 molecule)
- CDO1 (cysteine dioxygenase type 1)
- CHRNB2 (cholinergic receptor nicotinic beta 2 subunit)
- CLEC11A (C-type lectin domain containing 11A)
- COPG2IT1 (COPG2 imprinted transcript 1)
- CPLANE2 (ciliogenesis and planar polarity effector complex subunit 2)
- DSCAM (DS cell adhesion molecule)
- DST (dystonin)
- DUSP9 (dual specificity phosphatase 9)
- DYRK1A (dual specificity tyrosine phosphorylation regulated kinase 1A)
- ECE1 (endothelin converting enzyme 1)
- EDRF1 (erythroid differentiation regulatory factor 1)
- ESRRG (estrogen related receptor gamma)
- FUBP1 (far upstream element binding protein 1)
- GLB1L (galactosidase beta 1 like)
- GLB1L2 (galactosidase beta 1 like 2)
- GNAQ (G protein subunit alpha q)
- GPR17 (G protein-coupled receptor 17)
- GREM1 (gremlin 1, DAN family BMP antagonist)
- GSTT4 (glutathione S-transferase theta 4)
- GUCA1A (guanylate cyclase activator 1A)
- HOXD1 (homeobox D1)
- HRG (histidine rich glycoprotein)
- HSPA6 (heat shock protein family A (Hsp70) member 6)
- HTR4 (5-hydroxytryptamine receptor 4)
- IGL (immunoglobulin lambda locus)
- IZUMO4 (IZUMO family member 4)
- KALRN (kalirin RhoGEF kinase)
- KCNJ15 (potassium inwardly rectifying channel subfamily J member 15)
- KERA (keratocan)
- KIR2DL5A (killer cell immunoglobulin like receptor, two Ig domains and long cytoplasmic tail 5A)
- KMT2A (lysine methyltransferase 2A)
- LILRB2 (leukocyte immunoglobulin like receptor B2)
- LOX (lysyl oxidase)
- LTB4R (leukotriene B4 receptor)
- MDM2 (MDM2 proto-oncogene)
- MFAP3L (microfibril associated protein 3 like)
- MIR9-1HG (MIR9-1 host gene)
- MS4A1 (membrane spanning 4-domains A1)
- MUC5B (mucin 5B, oligomeric mucus/gel-forming)
- NFIX (nuclear factor I X)
- NTF3 (neurotrophin 3)
- NUDCD3 (NudC domain containing 3)
- OR3A3 (olfactory receptor family 3 subfamily A member 3)
- PACS1 (phosphofurin acidic cluster sorting protein 1)
- PDE3B (phosphodiesterase 3B)
- PDE4DIP (phosphodiesterase 4D interacting protein)
- PIK3IP1 (phosphoinositide-3-kinase interacting protein 1)
- PKNOX2 (PBX/knotted 1 homeobox 2)
- PLA2G2A (phospholipase A2 group IIA)
- PLIN2 (perilipin 2)
- POFUT1 (protein O-fucosyltransferase 1)
- POFUT2 (protein O-fucosyltransferase 2)
- PSG1 (pregnancy specific beta-1-glycoprotein 1)
- PTGER3 (prostaglandin E receptor 3)
- PTPRB (protein tyrosine phosphatase receptor type B)
- PYGO1 (pygopus family PHD finger 1)
- REC8 (REC8 meiotic cohesin complex component)
- RGS3 (regulator of G protein signaling 3)
- RPH3A (rabphilin 3A)
- SEMA5A (semaphorin 5A)
- SGCD (sarcoglycan delta)
- SIKE1 (suppressor of IKBKE 1)
- SLC16A6 (solute carrier family 16 member 6)
- SLC7A8 (solute carrier family 7 member 8)
- SLCO1C1 (solute carrier organic anion transporter family member 1C1)
- SLCO2B1 (solute carrier organic anion transporter family member 2B1)
- SRC (SRC proto-oncogene, non-receptor tyrosine kinase)
- STEAP4 (STEAP4 metalloreductase)
- STK24 (serine/threonine kinase 24)
- SYT13 (synaptotagmin 13)
- TCF25 (TCF25 ribosome quality control complex subunit)
- TFAP2C (transcription factor AP-2 gamma)
- TRA (T cell receptor alpha locus)
- TSKS (testis specific serine kinase substrate)
- TTC12 (tetratricopeptide repeat domain 12)
- TTC38 (tetratricopeptide repeat domain 38)
- TTLL4 (tubulin tyrosine ligase like 4)
- UPK3A (uroplakin 3A)
- VIPR2 (vasoactive intestinal peptide receptor 2)
- VPS37A (VPS37A subunit of ESCRT-I)
- VPS50 (VPS50 subunit of EARP/GARPII complex)
- WRNIP1 (WRN helicase interacting protein 1)
- WSB1 (WD repeat and SOCS box containing 1)
- XAF1 (XIAP associated factor 1)
- ZBTB33 (zinc finger and BTB domain containing 33)

Decreased expression (100):
ABCA11P, ABCB8, APBB3, ATG10, AXIN1, BAHCC1, BEND5, BFSP1, BTC, CCDC186, CDKL3, CEBPA, CHMP1A, CHRNA10, CIAO3, CISH, CRELD1, CTC1, CTDP1, CYP17A1, DPF3, EFNB1, EPHX2, ERAP2, EYA4,
FBXL15, FBXL7, FGF23, FOXN2, GABBR1, GALK1, GDAP2, GPR19, GTF2A1, H2AC14, HIVEP3, HOXB5, IFT54, IL33, IL6, INO80D, IRF2BP1, KCNMB4, KDM4D, KLF3, KLHL36, LOC257152, LRRK1, MDFI, MFAP2,
MMP13, MTG1, MVP, MXRA8, MYO1F, NDE1, NECAB3, NECTIN2, NPFFR1, NTSR1, NUDT11, OGDHL, P2RY6, PCOLCE, PDE12, PDZK1, PER3, PLD2, PODXL2, PRICKLE3, PRSS22, RPL13P5, RPS14P3, RUSC2, SH2D2A,
SH3TC1, SLC20A2, SLC4A8, SMARCD3, SPEG, SRD5A3, STRN, SYNGR3, TAOK1, TAP1, TBC1D8B, TMBIM1, TRMT2A, TRPM4, UNC119, VWA1, WDR33, ZCWPW1, ZDHHC14, ZNF214, ZNF222, ZNF606, ZNF711, ZNF76, ZW10
